# Hnf1a KO mouse GSE23040 sample 2995

Organism: Mus musculus
Source: Enrichr library Gene Perturbations from GEO
Set type: genes differentially expressed after knockdown, knockout, mutation or overexpression of the named gene
Resource: http://www.ncbi.nlm.nih.gov/geo/

Up-regulated or higher (251):
Slc5a8, Abcc3, Ubd, Hdhd3, Steap2, Mxi1, Cdkn3, 4933405D12Rik, Cd38, Adsl, Pla2g5, Defa-rs12, AI594671, 1810065E05Rik, Itih4, Hs3st1, Mat1a, Egln3, Fgg, Ift172, B3gnt6, H2-DMb1, Dis3, Pycr1, Sqle,
Rnd2, Pon1, Prss12, Cirbp, Mycbpap, Nucb2, Slc2a5, Ddx56, Mars1, Plekhm3, Fam13a, Slc16a6, Foxa1, Apoc1, Myrfl, Mela, Mtarc1, S100a14, Dao, Slc25a12, Gclc, Fam3b, Tkfc, Dusp6, Igkv19-93,
Zfp33b, Hnf4aos, Dmp1, Flvcr2, F630007L15Rik, Fga, Areg, Ccl28, H2ac18, Rundc3b, Pla2g2a, Cldn8, Otop3, Rhobtb3, Nampt, Gdpd5, Acsm5, Nrg4, Chic1, Defa31, Hpd, Hsh2d, Gstm3, Proz, Aldoc,
Acat2, Il18, Arg1, Defa22, Gadd45g, Lpar3, Agmat, Nbea, H2-T7, Mup10, Sowahb, Bbox1, Hpx, Epb41l1, Txnip, Gsta1, Dnajb3, Prss30, Crlf2, Adamts15, Ces2a, Saa1, Aldh4a1, Chac1, Ghrl,
Hpgds, Ankrd37, Cyp51, Epdr1, Tfrc, Hsd11b2, H2-T23, Abca1, Ift22, Pmaip1, Mug1, Abhd3, Hspa1a, Mup7, Gpr108, Flrt2, Mtm1, Bkgd, Kctd14, H2-Q10, Bcap29, Fam91a1, Per1, 2210016L21Rik, Reg3g,
Socs3, Degs1l, Pdia2, Per2, Cyp2f2, Gsr, Trim17, Gm2223, Nap1l5, Ces2g, Gsta4, Slc7a5, Nr1i3, Blnk, Far2, Ltv1, Sap30, Gnmt, Abcb1a, Slitrk6, Kcnj13, Ccl20, Ddit4, LOC676708, Cyp2d10,
Cblif, Cldn2, Ighv1-72, Tgm2, Rab31, 1700023H06Rik, Neat1, Nupr1, Ighg2b, Nipal2, Alad, D17H6S56E-5, Coxfa4l3, Acot12, Spmip3, LOC100504348, B4galnt4, Akr1c14, Ctsh, 4930526I15Rik, Slc22a7, Tspan1, Akr1b8, Defa-rs10, Tvp23a,
Paqr4, Lgalsl, Cpn2, Acer1, Tcf23, Got1, Nat8f5, Steap1, Gpr17, Jdp2, Gmppb, Hsd17b13, Hspa1b, Tnfrsf21, Usp2, Itih3, Serpina3k, Fabp6, Mtrr, Ephx1, Cyp3a13, Ptprg, Mesp1, Smpdl3b, Pparg,
Ptk6, Pdk3, Mthfd2, Pipox, Gdpd2, 2500002B13Rik, Gas2l3, Cyp4f16, Hsph1, Gpr151, Asns, Gcnt3, Rhou, Pir, Cyp2a5, 2900073C17Rik, Bmp2, Mgat4c, Prorsd1, Slc19a3, 4833422C13Rik, Apoa2, Cyp2j13, Alb, Lactb2,
Kif11, 6030422H21Rik, Tc2n, Dbp, H2ac25, Slc30a10, Nqo1, Atf5, Acta1, Rab37, Plekhh1, Gc, Pgap1, Defa-rs2, Tmem238l, Oasl1, Hamp, Ca13, Psat1, Rnase1, Gml2, Prom1, Ces1f, Psph, Aldh1a7,
Mab21l4

Down-regulated or lower (349):
2010109K09Rik, 5430421B17, 5530402H23Rik, 5730416O20RIK, 5730458M16Rik, 6230424C14Rik, A1cf, A430108E01RIK, A930018M24Rik, Aadac, Abcg5, Abcg8, Abhd1, Abhd6, Ace, Acot1, Acsl3, Adh6a, Adipoq, Afp, Agr3, Agt, Akr1c12, Akr1c13, Akr1c19,
Aldh8a1, Ambp, Amn, Amph, Anpep, Anxa13, Aoc1, Aplp1, Apoa4, Apoc2, Apol7c, Appl2, Aqp1, Aqp7, Arg2, Asic5, Atxn1, AU015263, B230214O09Rik, B430203I24Rik, BB144871, BC064078, BC089597, Bcl2l15, Bet1,
Bmp8a, Bok, Btg1, C4bp, C80889, Ca3, Camk2n1, Cpb2, Cat, Ccl24, Cdo1, Ces1c, Ces2b, Ces3b, Cfap144, Cfd, Chgb, Chka, Cited2, Ckb, Clca1, Clec2e, Cndp1, Coq8a, Cox6b2,
Cpm, Crebrf, Gip, Ctdspl, Ctsc, Cubn, Cyp17a1, Cyp1a1, Cyp2c29, Cyp2c55, Cyp2c68, Cyp2d26, Cyp2j9, Cyp3a11, Cyp3a25, Cyp3a41b, Cyp4a31, Cyp4f13, Cytip, D130062J21Rik, D630039A03Rik, Dab1, Dclk3, Ddah1, Ddc,
Dhfr, Dhrs1, Dipk2a, Dleu2, Dpep1, Dpp4, Ear12, Ear3, Edn1, Elf1, Exph5, Fabp1, Fabp4, Fah, Fam149a, Fam151a, Fam171a1, Farp2, Fbxl3, Fbxl5, Fcgrt, Fgf1, Fmo1, Fmo5, Fras1,
Ftl1, G6pc1, Gas6, Gimap1, Gjb1, Gk, Gk5, Glud1, Glyctk, Gm1123, Gm19325, GM20265, Gm2590, Gm2897, Gm3373, Gm7854, Gng11, Golt1a, Gpr39, Grb14, Grb7, Grina, Gsdmc4, Gstt1, Guca2a,
Guca2b, Gzma, Gzmb, H2-L, H2-Q2, H2az2, Hcn1, Hemgn, Hexb, Hgfac, Higd1c, Hip1r, Hmgcs2, Hoxb5, Hsd17b6, Hspb1, Hspb6, Iapp, Ido1, Ifi27l2b, Ifit1bl2, Igfbp3, Iglc2, Il15, Il33,
Inpp4a, Ip6k2, Irs2, Irx3, Kcnu1, Rbp2, L2hgdh, Lclat1, Lct, Lect2, Lgals6, LOC100505173, LOC102634034, LOC553090, Lpin2, Lpl, Lrrc75b, Lrrc8b, Lypd8l, Maob, Mbl2, Mcoln3, Mcpt1, Mcpt2, Meis2,
Mep1a, Mertk, Mfsd2a, Mia2, Mme, Mmp9, Mptx1, Mreg, Mtmr11, Mtx3, Naaladl1, Naip5, Nat8f1, Ncoa7, Ndrg1, Nek3, Nfil3, Nherf4, Nipsnap1, Npc1l1, Npl, Cnp, Nt5e, Ntn4, Nts,
Oas1a, Oasl2, Ogn, Oplah, Osbpl1a, Otud1, Pax8, Pbld1, Pbld2, Pcbd1, Pde7a, Pdk4, Ggt1, Plb1, Plcxd2, Plin4, Plpp5, Plscr1, Pnp, Pnp2, Rbp7, Ppm1j, Ppm1n, Prlr, Ptpn22,
Pxdc1, Pyy, Rasgrf2, Reg1, Reg3a, Retreg1, Rgn, Rnase4, Rnf167, Rtn4rl1, S100g, Scd1, Scg5, Scoc, Sema4a, Sema4g, Sesn3, Sfxn1, Sgk1, Sgk2, Sgms2, Sgpp1, Siah2, Slc13a1, Slc15a1,
Slc16a12, Slc22a1, Slc23a1, Slc25a15, Slc25a36, Slc25a45, Slc26a3, Slc27a2, Slc34a2, Slc36a1, Slc37a4, Slc39a5, Slc41a2, Slc47a1, Slc51b, Slc52a3, Slc5a12, Slc5a4a, Slc5a4b, Slc5a9, Slc6a20a, Slc7a9, Slco2a1, Smpx, Snap29,
Sowaha, Sox13, Sox6, Spink1, Spry3, Spsb4, Srebf1, Sst, Stk10, Sucnr1, Sult1b1, Sult1c2, Svip, Tasl2, Tcaf2, Tcea3, Me1, Tfpi2, Tgoln1, Thnsl2, Tinag, Tm4sf4, Tmed6, Tmem117, Tmem135,
Tmem140, Tmem144, Tmem252, Tmem37, Tmem86a, Tmlhe, Tmod4, Tmt1a, Tmt1a2, Tmt1a3, Trgv3, Trpa1, Tstd1, Ugt2a3, Ugt2b34, Ugt2b35, Ugt2b36, Ugt2b5, Upb1, Vnn1, Vopp1, Vwa1, Ypel2, Zfp871

Study: GSE23040
